4-Octylphenol-50 mg/kg in Corn Oil-Rat-Liver-1d
Rattus norvegicus, Enrichr library DrugMatrix

Set type: genes differentially expressed in rat or human cells and tissues after a compound
Resource: https://ntp.niehs.nih.gov/drugmatrix/

Up-regulated or higher (317):
A2m, Abca8a, Abcc2, Abhd14b, Acaa2, Acads, Acp3, Acsl1, Adh1c, Adh4, Adi1, Adora3, Adra1b, Agt, Ahcy, Ak2, Ak3, Akap8l, Akr1c14, Akr1d1, Akr7a3, Amacr, Ang, Ankrd46, Apoa5,
Apoc1, Apoe, Araf, Arf5, Asgr1, Asgr2, Asxl1, Atp5f1d, Atp5mc1, Atp5mc2, Azgp1, Baat, Banf1, Bkgd, Bmp1, Brd2, Bri3, Bsg, C1qbp, C3, C4bpa, C5l1, Ca5a, Camk1, Canx,
Capn15, Cbr4, Ccs, Cd14, Cd302, Cdip1, Cdo1, Ceacam1, Cebpa, Cela1, Ces1e, Cfi, Chst10, Cideb, Cldn3, Clp1, Clu, Cmc1, Col18a1, Comt, Copb2, Cops9, Cox5a, Cpq, Cpt1a,
Crem, Crym, Csad, Csrp1, Cstb, Ctsc, Ctsd, Cxxc5, Cyb5a, Cyp2a2, Cyp2c11, Cyp2e1, Cyp3a18, Cyp3a23-3a1, Cyp4f6, Cyp8b1, Dapk1, Dcxr, Ddx6, Dio1, Dmac1, Dnaja2, Dohh, Dpys, Dsp,
Dstn, Eci3, Emc3, Enpp2, Epcam, Ephx1, Erlin1, Ethe1, F5, Faap24, Fabp7, Fah, Fam111a, Fbp1, Fbxw5, Fetub, Fgb, Fh, Fmo1, Fmo3, Fmo5, Ftcd, Fth1, Furin, Fzd5,
Gamt, Gcgr, Gch1, Gchfr, Gclm, Gdf15, Gjb1, Glod5, Gls2, Glyatl2, Gne, Gnmt, Gstm1, Gstt3, Gtf2h5, Hacl1, Hadh, Hao2, Herpud1, Hibadh, Higd2a, Hmg20b, Hmga2, Hoga1, Hpn,
Hsd17b2, Hsd3b7, Hspa8, Ibsp, Icam1, Il1rap, Il6r, Inhbe, Isoc2b, Itih3, Itih4, Ivns1abp, Jade1, Jagn1, Kcnt1, Kdelr1, Khk, Klf9, Pnp, Kmt2b, Lamtor2, Lcat, LOC679725, Lrpprc, Lurap1l,
Macrod1, Mcee, Mcrip2, Med1, Mgat3, Mgat4b, Mgst1, Mlycd, Mpnd, Mpst, Mrpl9, Mrps18b, Mrps23, Mrps33, Mrps5, Msrb1, Mst1, Mtarc1, Mtrf1l, Myh9, Ndufs7, Nedd4, Nherf1, Ninj1, Nipsnap3a,
Nlgn2, Nme3, Nop53, Npm1, Nptxr, Nr1i2, Nr3c1, Nrep, Orm1, Otc, P4hb, Pabir1, Pah, Pbld1, Pccb, Pcmtd2, Pdk1, Perp, Pfkfb1, Pgrmc1, Pigr, Pklr, Pkp2, Plbd2, Plg,
Pnpla2, Polr2i, Popdc2, Ppp1ca, Ppp2r1b, Ppp2r5e, Prdx1, Prdx2, Prdx4, Proc, Prph, Psme1, Ptgr1, Pts, Pyroxd2, Rab11a, Rab5if, Rbm8a, Rbp1, Rcl1, Rdh16, Reep6, Retreg1, Retsat, RGD1561181,
Rida, Rnase4, Rnasek, Rpl39, Rpl6, Rpsa, Sars1, Scn4a, Sdf2l1, Sdhb, Sdhd, Sds, Sec11a, Selenbp1, Selenop, Serpina11, Serpina3c, Serpina3m, Serpina3n, Sert1, Sft2d1, Slc25a10, Slc25a20, Slc25a3, Slc25a30,
Slc25a33, Slc2a2, Slc31a1, Slc37a4, Slc38a3, Slc38a4, Smad5, Smim14, Sorbs1, Sqor, Srm, Srsf11, Stac3, Stap2, Stard10, Stmp1, Suclg1, SULT1C1, Tacr1, Taldo1, Tars1, Tm4sf4, Tmbim6, Tmem150a, Tmem176a,
Tmem205, Tmem256, Tmt1a, Tns1, Tp53i13, Trappc1, Trir, Tspan12, Ttn, Ube2b, Ugp2, Usp2, Vkorc1, Vps25, Vps29, Vtn, Yipf1

Down-regulated or lower (283):
Ppp1r3c, Rpl29, Tmem14c, Rpl12, Rrp7a, Nudt4, Uso1, Cdc50a, Atp1b1, Lypla2, Tst, Cisd1, Tmem97, Ankrd13c, Cul3, Rcbtb2, Scp2, Rack1, Etfb, Wbp2, Acadvl, Pnrc1, Fem1b, Dgat2, Rps11,
Psmc1, Rpl23, Mrps16, Osbpl9, Glul, Rbbp7, Creld2, Abi1, Chmp5, Nsdhl, Derl1, Cmtr1, Pmvk, Smpd1, Txndc12, Srd5a1, Tmed7, Cops4, Cd8b, Acsl4, Lamp1, Txn1, Dnase1l3, Pck1, Abtb2,
Rps6, Rpl21, Kynu, Chka, Serping1, Cyp2c22, Fcna, Znrf1, Avpr1a, Gnb1, Acox2, Cox7b, Tmed9, Ndufaf8, Aox1, Cdh1, Rps19, Cept1, Rdh7, Golga7, Osgin1, Nit2, Hspa5, Rpl10, Phb2,
Pon1, Cmbl, Slc27a2, Tent2, Hspe1, Ehhadh, Tsc22d1, LOC685548, Rps15, Cxcl12, Pxmp2, Tmem126a, Sult2a1, Cdc42, Aif1, Rbm39, Snrnp25, Dlc1, Pdia5, Gsta3, Psma5, Rarres2, Kdelr2, LOC120101643, Cth,
Prodh2, Ugt2b15, Fasn, Sod2, Eif4g2, Rpl10a, Acsl3, Rdh11, Rab17, Acox1, Pemt, Gsta2, Spcs3, Mrfap1, Hmgcs1, Fads1, Tgoln2, Ubqln1, Hp, Ndufb8, Tmed10, Hal, Cd74, Psmb3, Copz1,
Atp5po, Gbe1, RGD1565157, Rnf8, Litaf, Etf1, Zfp36l1, Sc5d, Bmal1, Xpo7, Polr2g, Rps17, Lage3, Acadm, Fbxo7, Apoa2, Psme4, Cbs, Rps8, Cyp2c6, RGD1563521, Cyp7a1, Sult1e1, Stt3b, Snw1,
Notch2, Ei24, CES5, Atp5mc3, Psmc2, Serpind1, Ppa1, Rps3a, Dexi, Sub1, Sparc, Nedd8, Gc, Me1, Acadl, Adtrp, Use1, Slc19a2, St3gal6, Ccdc47, Fbxo9, Tyrobp, Ca3, Timm8a1, Alb,
H1f0, Wbp1l, Arap1, Ndufb7, Pdia3, Insyn1, Pgap6, Cavin3, Ndufb5, Clk4, Uqcrh, RGD1564906, Ces1c, Ier2, Mat1a, Psma6, Map2k5, Apoo, Kank1, Mal2, Slco2b1, Tm9sf2, Secisbp2l, Dars1, Carhsp1,
Tubb4b, Pttg1ip, Spp2, Mpc1, Mif, Samm50, Cyp1a2, Acly, Fndc3a, HSD3B, Inpp5b, Nr1h4, Akr1a1, Tcp1, Acaa1b, Mrps25, Tpt1, Arhgef19, Dpyd, Hmgn1, Tbca, Ube2z, Ube2l6, Dek, Slc34a2,
Aadac, Psma4, Ccl6, Erp29, Cyp51, Ldha, Ndufa5, Enpep, Fahd2a, Abcb11, Atp5f1c, Gckr, Rpl32, Fabp1, Tmem50a, Amfr, Psmb7, Gjd2, Pdia4, Sod1, C4bpb, Depp1, G6pc1, Clpx, Psmg1,
Aldh6a1, Bckdhb, Serf2, Psmd2, Washc3, Eif5, Acp2, Ran, Parp16, Gk, RT1-Da, Eef1b2, Txnip, Rps20, Rab38, Kctd6, Usp5, Insig2, Tsku, Tmpo, LOC302085, Emc10, Adipor2, Mvd, Nek7,
Sorbs2, Pkdcc, Wfdc2, Asic3, Slc16a1, Swi5, Rbis, Reln
